# SB-203580-6894

Organism: Homo sapiens
Source: Harmonizome dataset CMAP Signatures of Differentially Expressed Genes for Small Molecules
Set type: small molecule perturbation
Association: gene-small molecule associations by differential expression of gene following small molecule perturbation
Measurement: gene expression by microarray

Increased expression (99):
- ALOXE3 (arachidonate epidermal lipoxygenase 3)
- APOE (apolipoprotein E)
- APOL3 (apolipoprotein L3)
- APP (amyloid beta precursor protein)
- ARHGAP26 (Rho GTPase activating protein 26)
- ASPHD1 (aspartate beta-hydroxylase domain containing 1)
- ATP6V1C1 (ATPase H+ transporting V1 subunit C1)
- B3GNT2 (UDP-GlcNAc:betaGal beta-1,3-N-acetylglucosaminyltransferase 2)
- BCL2 (BCL2 apoptosis regulator)
- C1orf54 (chromosome 1 open reading frame 54)
- CA5B (carbonic anhydrase 5B)
- CACFD1 (calcium channel flower domain containing 1)
- CCDC57 (coiled-coil domain containing 57)
- CD52 (CD52 molecule)
- CENPQ (centromere protein Q)
- CERS4 (ceramide synthase 4)
- CFAP69 (cilia and flagella associated protein 69)
- CLMN (calmin)
- CRLF1 (cytokine receptor like factor 1)
- CUL3 (cullin 3)
- DCAKD (dephospho-CoA kinase domain containing)
- DDC (dopa decarboxylase)
- DEDD (death effector domain containing)
- DNAH17 (dynein axonemal heavy chain 17)
- DRD2 (dopamine receptor D2)
- DSCAM (DS cell adhesion molecule)
- DUSP10 (dual specificity phosphatase 10)
- DZANK1 (double zinc ribbon and ankyrin repeat domains 1)
- EFNA2 (ephrin A2)
- FCF1 (FCF1 rRNA-processing protein)
- FKBP10 (FKBP prolyl isomerase 10)
- FLJ11292
- FMOD (fibromodulin)
- FZR1 (fizzy and cell division cycle 20 related 1)
- GLP1R (glucagon like peptide 1 receptor)
- GPR85 (G protein-coupled receptor 85)
- HFE (homeostatic iron regulator)
- HNRNPH1 (heterogeneous nuclear ribonucleoprotein H1)
- IGHA1 (immunoglobulin heavy constant alpha 1)
- IKBKB (inhibitor of nuclear factor kappa B kinase subunit beta)
- INHA (inhibin subunit alpha)
- INO80B (INO80 complex subunit B)
- JAKMIP2 (janus kinase and microtubule interacting protein 2)
- KCNJ15 (potassium inwardly rectifying channel subfamily J member 15)
- KLF4 (KLF transcription factor 4)
- LEFTY1 (left-right determination factor 1)
- LOC57399
- LRP1 (LDL receptor related protein 1)
- LRRC2 (leucine rich repeat containing 2)
- MDFI (MyoD family inhibitor)
- MFSD6 (major facilitator superfamily domain containing 6)
- MGC12488
- MN1 (MN1 proto-oncogene, transcriptional regulator)
- MX1 (MX dynamin like GTPase 1)
- MYL4 (myosin light chain 4)
- MYO6 (myosin VI)
- NEBL (nebulette)
- NLRP3 (NLR family pyrin domain containing 3)
- NOCT (nocturnin)
- NOTCH2 (notch receptor 2)
- NR1H4 (nuclear receptor subfamily 1 group H member 4)
- NUDT6 (nudix hydrolase 6)
- PBX1 (PBX homeobox 1)
- PCNX1 (pecanex 1)
- PDE4DIP (phosphodiesterase 4D interacting protein)
- PDIA2 (protein disulfide isomerase family A member 2)
- PER3 (period circadian regulator 3)
- PFKFB2 (6-phosphofructo-2-kinase/fructose-2,6-biphosphatase 2)
- PICK1 (protein interacting with PRKCA 1)
- PIDD1 (p53-induced death domain protein 1)
- PIK3R4 (phosphoinositide-3-kinase regulatory subunit 4)
- POMT2 (protein O-mannosyltransferase 2)
- PTAFR (platelet activating factor receptor)
- PTCRA (pre T cell antigen receptor alpha)
- RAG1 (recombination activating 1)
- RETN (resistin)
- RIBC2 (RIB43A domain with coiled-coils 2)
- RNF126P1 (ring finger protein 126 pseudogene 1)
- RNF2 (ring finger protein 2)
- RPGRIP1L (RPGRIP1 like)
- SEC23A (SEC23 homolog A, COPII component)
- SGSM2 (small G protein signaling modulator 2)
- SIGLEC6 (sialic acid binding Ig like lectin 6)
- SIRT3 (sirtuin 3)
- SIX2 (SIX homeobox 2)
- SNX13 (sorting nexin 13)
- SPTB (spectrin beta, erythrocytic)
- SRRT (serrate, RNA effector molecule)
- TAOK3 (TAO kinase 3)
- TBKBP1 (TBK1 binding protein 1)
- TCF3 (transcription factor 3)
- TMED2 (transmembrane p24 trafficking protein 2)
- TRIM25 (tripartite motif containing 25)
- TRIM3 (tripartite motif containing 3)
- TRIP11 (thyroid hormone receptor interactor 11)
- UBE4B (ubiquitination factor E4B)
- ZNF236 (zinc finger protein 236)
- ZNF528 (zinc finger protein 528)
- ZNF75D (zinc finger protein 75D)

Decreased expression (98):
HSD17B14, H1-3, SH3TC1, C6orf47, ABCA11P, DPF3, MAP4K2, GATC, PTGFR, ZNF702P, RHPN1-AS1, TAGLN, ALG3, DENND5B, ZNF468, NABP1, USP20, GUSBP3, HIRA, FOXC1, APBB3, TRABD, FKRP, RNF31, EYA4,
CABYR, RABL6, APBB1, OTUB2, LHPP, C3, CCDC68, NINJ1, FAAP100, PCDHGB5, ZBED1, STK16, TM6SF1, SLC25A1, KRT4, KLF13, ZNF721, NACAD, EMSY, ALOX12P2, WT1-AS, HERC6, SCARA3, BCAS4, TIMM50,
DBNDD1, CHRNB2, IGSF3, USB1, GRAMD1C, CHRNA10, ANXA2P3, NFIX, BICC1, HDAC11, TRAF6, FPGS, PGAP6, EPN1, MRNIP, HOXC5, MAFG, MEGF8, KIAA0319L, ARSA, ISYNA1, THNSL1, TRPM4, CDK3, NSUN6,
MPP3, ADAM29, CA9, APH1A, WDR25, CEP131, MOB3B, OPA3, GLTP, TNFSF15, WNT7A, NFKBIE, ARID3B, TK1, LMNB1, WDR4, DGCR11, HIVEP3, LGMN, DLK2, SLC35F6, CEL, APOH
